Gene list: AS-1949490
Species: Homo sapiens
Database: Enrichr library LINCS L1000 Chem Pert Consensus Sigs
Set type: genes differentially expressed after treatment with a drug or compound
Resource: https://maayanlab.cloud/sigcom-lincs/#/Download

Up-regulated or higher (247):
ACAA2, ACKR3, ADAMTS5, ADCY2, AGRN, AKR1B1, AKR1B10, AKR1C3, ALB, ALDH2, ANP32E, ANPEP, ANXA1, AOC1, AP1S2, APOBEC3B, ARHGAP22, ARHGAP32, ARMCX5, ARPC1B, ASAP2, ASPH, ATP6V0E2, BBOX1, BCAS3,
BCLAF1, BHLHE41, BTK, C1GALT1, CAPG, CCDC85B, CCL4, CD37, CD40, CD74, CDK5RAP3, CHD1L, CHFR, CHI3L1, CKAP4, COL6A1, COL6A2, COL9A2, COL9A3, CREB5, CRYAB, CSRP2, CTBP2, CTPS1, CTSZ,
CXCL12, CXCL9, CYP1B1, CYP4F3, DACT1, DDAH1, DGCR8, DIP2C, DMTF1, DPYS, DST, DUSP1, DUSP2, EHHADH, ENO2, EPS8L2, EVI2A, FABP7, FANCL, FBP1, FGF2, FHL1, FTH1, FXYD2, GABBR1,
GABRE, GATM, GBA3, GCA, GLDC, GMDS, GOLGA8A, GOLGA8H, GPER1, GRAMD2B, GSAP, GSDME, GSTT1, HACD2, HAS2, HGS, HLA-DPA1, HLA-DPB1, HLA-DQA1, HLF, HMGA1, HMGB2, HNMT, HNRNPH3, ID1,
IFITM3, IFRD2, IGFBP3, IGSF1, IGSF3, IL17RB, IL1B, INAVA, INHBA, INHBE, ITGB4, KCNJ15, KCNJ16, KCNN2, KCTD14, KHK, KIT, KRT14, KRT15, KRT7, KRT8, KYNU, LGR4, LTBP3, LYN,
MACF1, MAMLD1, MAN2C1, MAP4K4, MARCKSL1, MCM5, MDFIC, MET, MFAP2, MGAM, MINDY1, MMP3, MST1, MYO5C, NAP1L3, NCF4, NES, NINJ1, NLGN1, NMB, NREP, OFD1, OLIG2, P2RY13, PARP2,
PASK, PDE4DIP, PDE8B, PDGFRA, PDLIM4, PDZD8, PDZK1, PER3, PFKL, PHLDA2, PHYH, PIEZO1, PLEKHB1, PLOD2, PLPP3, PLXNA1, PLXNB1, PMP22, POP5, POSTN, POU2AF1, PPFIBP2, PPIB, PRKCA, PUF60,
RASSF4, RBP4, REG1A, RFC5, RFNG, RNF128, ROBO1, RPL10, RRBP1, S100A10, S100A7, SALL1, SERPINA1, SLC17A3, SLC1A1, SLC25A1, SLC37A4, SLC38A1, SLC3A1, SLC4A4, SLC5A6, SLC6A8, SLC7A5, SLCO4C1, SNX7,
SOX10, SOX2, SPINT2, SPOCK1, SRSF6, STAT1, STK26, SULF1, SULT1C2, TAF10, TAX1BP3, TCEAL2, TENM1, TF, TFF1, TGFA, THBS2, TIMP3, TKT, TLK2, TLR4, TMEM45A, TNC, TNFRSF11B, TNFRSF17,
TNFRSF21, TNFSF13, TNIK, TOR1AIP1, TOX, TP53, TRAF4, TRPS1, TSPAN4, TUBB3, UBE2C, UGT2A3, VAMP8, VEGFA, VNN1, WASHC4, YBX3, ZIC1, ZNF266, ZNF331, ZNF91, ZSCAN18

Down-regulated or lower (244):
GJA1, NDUFB1, MRPS16, TMC5, NRN1, DNAJA3, MYH11, RC3H2, FILIP1L, CEACAM6, CARHSP1, C2CD2, CD36, MYL12A, QPRT, DOCK9, LHFPL6, SLPI, CYB5A, ERGIC2, C7, BEX1, HOXC6, ADGRG2, S100A8,
TSPAN8, UQCR11, DES, SERPINA3, NPY1R, HIC2, MGP, CP, FOXO1, MAP7, SPON1, ANKRD10, SCGB1A1, CD55, CLU, SPTSSA, RGL1, SCYL3, SLC30A1, CYB5R1, RAPGEF5, MGLL, CHSY1, FLRT2, KLHDC10,
SFTPA2, MOAP1, COXFA4, SCARB2, NDUFB3, CPB1, KIAA0040, MTERF3, BEX3, GSTP1, RNASE1, PDGFRL, DNAJC12, TIMM9, ANKS1A, MUC4, APOD, DPYSL3, OLFM1, PCSK1, IL20RA, IDH1, CHN2, SVEP1, TESMIN,
ABCA8, POLR3K, LPIN1, CEACAM5, FBLN5, ESR1, ATP6V1G1, LRRC17, ZBTB18, KRCC1, MOB4, HBB, RDH11, STK10, MREG, SERPINB9, TCIM, UPK1B, SERPINA5, MFAP4, GALNT7, TMPRSS4, ACTG2, NDUFS4, FKBP5,
AGR2, PCSK6, REEP1, RUNX3, DHCR24, IFI27, E2F2, LCN2, MID1IP1, HEXB, SNAP25, LAMA2, P2RX5, CPVL, S100P, CD46, CDH5, GPR171, CASP2, NNMT, TBC1D8, IGF2BP3, POMZP3, KAZN, NPRL2,
HOPX, PKP2, NCALD, MTUS1, PIGP, MUC5B, HSPB8, ARHGAP29, DCTN3, GATA6, CNIH1, TGFBR3, PDP1, UQCRQ, STAR, MXRA7, PAM16, MYLK, TRIM14, TMEM100, MMP19, CASP8, SLC26A2, SPRY1, SLC44A4,
DUSP7, TFPI, SLC16A6, COLEC11, IGFBP2, RWDD1, TNNT1, NEFM, FBXW7, FXYD3, SYT1, C4BPA, ARHGEF3, TRIM32, MB, RASGRP2, KLK10, ACKR1, PRPH, SELENOP, MECOM, GPR37, PLA2G2A, RGS5, MRPS33,
FOXD1, IKZF1, ST6GALNAC5, KLF5, GDF15, FABP4, DACH1, PCCA, ATP6V1D, TCF21, CHGB, ELOB, MAX, NUP58, AGTR1, ATP12A, PRKCB, SFTPC, DUSP5, CXCL14, ADH1B, NFATC3, SPAG16, CFTR, CNOT4,
SPINK2, NDUFAB1, CYP4B1, UGCG, TPD52, SERINC5, RAP1GAP2, PRKAR2B, PDLIM3, GPC3, IER5, TMEM70, AQP1, RAB11FIP1, LGALS3, GSTT2, DCN, TCEAL9, BPIFA1, ST3GAL5, TSPAN13, CLINT1, RET, SPARCL1, PTPRN2,
PTGS2, S100A9, GLCE, CHST12, DCLK1, MAD2L1BP, LPL, PPA2, WT1, NPY, CLIC5, NDNF, LEF1, FRZB, MFHAS1, CELSR1, HSPA2, MSMO1, PAEP
